Organism: Homo sapiens
Source: Harmonizome dataset LINCS L1000 CMAP CRISPR Knockout Consensus Signatures
Set type: gene perturbation
Association: gene-gene associations by differential expression of gene A following perturbation of gene B
Measurement: gene expression by L1000 assay

Increased expression (247):
CHAC1, HSPA1A, SLC20A1, NEAT1, KRT7, HMOX1, TM4SF1, SLC38A1, GADD45A, DYNLL1, ADAMTS1, AMIGO2, MGLL, GAS6, PTGS2, NNMT, PLAAT3, BICC1, WDR7, COMP, TFPI2, ADIRF, SMAD7, NID2, CTSD,
AGR2, DOCK9, DDAH1, HTRA1, PPP1R14B, SKIC2, ASS1, NOTCH2NLA, MAP7, MYO6, ELN, SLC7A11, DHRS2, PERP, TXLNA, KRT14, ANKRD11, FOXD1, INHBA, MET, LAMA5, KRAS, TIMM22, SFRP4, SYNE1,
DSP, CCN2, BRD2, MMP1, AMOTL2, GOLGA8A, NXN, AKR1C2, PEG10, COL6A3, SMC1A, GLOD4, ARHGAP29, PDGFRA, TNS3, MYC, PDE4DIP, CD9, CPM, GNA11, SNAI2, AEBP1, BHLHE41, CTSZ, AKAP9,
EFNB2, NAXD, BRD4, PLEC, ITGBL1, LOXL1, NOTCH1, MOK, UGDH, MIR22HG, AKR1B1, PLXNA1, PDPK1, BGN, FTH1, PXDC1, EML3, CDR2L, GARS1, ALDH8A1, DDX21, TSPO, SCGB2A1, TSPAN12, SPATA20,
SPON2, SWAP70, HERC2, LMNA, VPS4B, SLC1A1, DEPTOR, COL16A1, NPC1, DDX3X, MAPKBP1, PLXNB2, LTBP2, COL6A2, DEGS1, DAPK1, OSBPL3, ANPEP, PLK2, GAREM1, LRPAP1, LEF1, PRKCI, CCNA2, TPM1,
PTK2B, LAMB1, ATG2A, TNK2, KLF5, TXNRD1, MAGEA3, THBS1, PCDH9, CTSA, GOLIM4, NCOR2, TSPAN4, SUSD6, VPS13C, EMP1, TPSAB1, SPRY4, MBL2, GNG11, AK1, KCTD5, G0S2, KLC1, VCAM1,
ABCC5, TIMP3, ACSL1, PLXND1, UCP2, HACD2, PRKCZ, EIF5B, FSCN1, SENP6, CEMIP2, TCIRG1, ELK3, POU2AF1, REXO2, FYN, TAX1BP3, YTHDF1, MPRIP, UPF3A, ZZEF1, PDLIM4, ABCC3, WDR19, RND3,
SLC7A1, IRS1, RTN4, CPT1A, PIR, PPARG, BASP1, PODXL, CUX1, IER5, CDH11, CXCL2, MMP19, PENK, COL6A1, PAN2, TGFB1I1, AKR1C1, AMDHD2, IGF1R, NAV3, STK25, TPP2, CLEC3B, TRIO,
MAEA, ACAN, PDGFA, SEPTIN11, NFATC1, HES1, CCL13, OTUD4, MICALL2, CEL, SQSTM1, GPNMB, EIF6, ATP13A1, KLF6, HOXC6, HMGN3, SIK1, MYOF, PROM1, TOB1, PAEP, FAM117A, FKBP11, HAUS3,
CHD4, APOLD1, CCNG2, MAN2C1, ATP1B1, RAP2B, DPYSL2, SERPINE1, KMT5B, CRISPLD2, SLC35D1, GNL2, AP5Z1, PNKP, PRSS23, PCDH17, DDX39A, TWIST1, LAMP1, LRFN4, PARP12, RAMP1

Decreased expression (249):
HBB, IKBKE, CAMK2N1, RNF167, SLC16A1, PADI2, GPR65, S100A7, PAK1, SLC5A6, PDE4B, CPE, LGALS13, MS4A3, RALB, IFITM1, MPO, PBX1, DAZAP2, IL32, GYPC, TNFSF10, ALOX5AP, GIMAP4, LPAR6,
OLFM1, CSTA, SPARC, RPL26, LTF, PRDX2, SELENOP, CRABP1, ENTPD1, NTS, S100A9, CXCL12, CSRP3, DHRS3, OPHN1, MAL, GNA13, AK4, STOM, HILPDA, PTPRZ1, FABP7, ME2, BEX1, GASK1B,
WASHC4, EXOC5, CST7, CAPZB, PTK2, PEA15, RNASE2, NIBAN1, SELL, SET, TUBB2A, CEP15, CANX, IRF8, CLCA1, CETN2, NHERF1, MTMR11, SLC4A1, RPS5, GUCY2C, CARHSP1, ANKS1B, ARPC5, ESD,
SALL2, GCH1, GPM6B, NUP37, ACTB, ATP5PD, TAGLN2, CCL14, DCTN4, KRT81, ATG5, LRRN3, CLDND1, DLK1, FGF13, RNASE3, PTPN22, RHOH, LTB, LY6D, DNAJA3, OLFM4, EDEM3, AKR1B10, ASCL1,
SLC6A8, UQCRC2, CD3E, DIAPH2, IL2RB, SCD5, NKG7, EIF5A, RBMX, GLUL, GDI2, EDN3, CAND1, NDUFS4, PLN, MYO1C, FXYD3, CA2, ADRA2A, BCL11A, CHI3L2, CEACAM1, EIF4B, NUDT21, RHOB,
NTRK2, TCEAL1, SP110, SPTSSA, PSMD4, NREP, OAS2, PI3, NFATC3, PLP1, NRN1, MT1E, ADA, UGP2, PRF1, MRPL42, CASP10, CD48, CCNG1, CCNB1IP1, GSTO1, LMO3, LCP2, GIMAP5, NELL2,
TMEM35A, GBP1, LAPTM5, PCSK1, ACTG2, RNASE6, ACP6, RNASET2, LTA4H, ASH2L, LAIR2, KRT1, SLC2A5, SRSF1, APEX1, ATRAID, FXYD6, LINC00623, SNX10, GPR171, HSPD1, CASP1, HACD3, CD74, CCL20,
AHSP, COL4A5, SORD, TGFBR2, SELENOW, CD2, HNMT, CALR, GPR18, PEBP1, UBE2N, NMB, PTGER3, PSMB3, SNRPD2, TCEAL2, S100B, LCP1, KIF5C, CD53, GINS2, EGLN3, COMMD10, HLA-B, CA14,
A2M, ITK, SPINK5, TRMT2B, RNF130, PRKCQ, NQO2, CD99, GALNT12, P2RX4, RARRES2, COL21A1, FMO5, SFRP1, GNAQ, SEPHS1, ACOX2, ITIH2, MT2A, PFDN5, ZNF277, TREM1, ATP5F1C, HAUS4, MAPK14,
ERLIN2, ABCG2, IGBP1, CYP26A1, ARHGAP15, NES, SCAMP1, PRIM2, RNF125, IFI44L, CES1, CTSS, MNDA, SLC15A2, LGALS3BP, IFT52, ATP8B4, KCNMB1, PEX2, ORM1, GRB7, SNX5, CPOX, SRC

Gene set: KIF21A
kinesin family member 21A. This gene encodes a member of the KIF4 subfamily of kinesin-like motor proteins. The encoded protein is characterized by an N-terminal motor domain a coiled-coil stalk domain and a C-terminal WD-40 repeat domain. This protein may be involved in microtubule dependent transport. Mutations in this gene are the cause of congenital fibrosis of extraocular muscles-1. Alternate splicing results in multiple transcript variants.[provided by RefSeq, Mar 2010] (NCBI Entrez Gene Database, 55605)
Link: https://ncbi.nlm.nih.gov/gene/55605
